Organism: Homo sapiens
Source: Enrichr library LINCS L1000 Chem Pert
Set type: genes differentially expressed after treatment with a drug or compound
Resource: https://clue.io/

Up-regulated or higher (135):
- ABI2 (abl interactor 2)
- ABI3BP (ABI family member 3 binding protein)
- ADAM10 (ADAM metallopeptidase domain 10)
- AGL (amylo-alpha-1,6-glucosidase and 4-alpha-glucanotransferase)
- AGRN (agrin)
- AK2 (adenylate kinase 2)
- ALG8 (ALG8 alpha-1,3-glucosyltransferase)
- ANKRD36BP2 (ankyrin repeat domain 36B pseudogene 2)
- ANXA11 (annexin A11)
- AOX1 (aldehyde oxidase 1)
- APBA1 (amyloid beta precursor protein binding family A member 1)
- APMAP (adipocyte plasma membrane associated protein)
- APOE (apolipoprotein E)
- ARHGAP28 (Rho GTPase activating protein 28)
- ARHGAP35 (Rho GTPase activating protein 35)
- ART3 (ADP-ribosyltransferase 3 (inactive))
- ASGR1 (asialoglycoprotein receptor 1)
- ATXN2L (ataxin 2 like)
- BAIAP2 (BAR/IMD domain containing adaptor protein 2)
- BAP1 (BRCA1 associated deubiquitinase 1)
- BAZ2A (bromodomain adjacent to zinc finger domain 2A)
- BEX4 (brain expressed X-linked 4)
- BRWD1 (bromodomain and WD repeat domain containing 1)
- C10orf95 (chromosome 10 open reading frame 95)
- C11orf71 (chromosome 11 open reading frame 71)
- CA12 (carbonic anhydrase 12)
- CACNA1D (calcium voltage-gated channel subunit alpha1 D)
- CACNB2 (calcium voltage-gated channel auxiliary subunit beta 2)
- CALCRL (calcitonin receptor like receptor)
- CALU (calumenin)
- CAPG (capping actin protein, gelsolin like)
- CASP10 (caspase 10)
- CAV1 (caveolin 1)
- CCND2 (cyclin D2)
- CD2BP2 (CD2 cytoplasmic tail binding protein 2)
- CD40 (CD40 molecule)
- CD80 (CD80 molecule)
- CDC14A (cell division cycle 14A)
- CDC14B (cell division cycle 14B)
- CDC42BPA (CDC42 binding protein kinase alpha)
- CDC45 (cell division cycle 45)
- CDS2 (CDP-diacylglycerol synthase 2)
- CEP68 (centrosomal protein 68)
- CFH (complement factor H)
- CLASP2 (cytoplasmic linker associated protein 2)
- CLU (clusterin)
- COCH (cochlin)
- COL18A1 (collagen type XVIII alpha 1 chain)
- COPS7B (COP9 signalosome subunit 7B)
- CYP2J2 (cytochrome P450 family 2 subfamily J member 2)
- DHRS12 (dehydrogenase/reductase 12)
- DICER1 (dicer 1, ribonuclease III)
- DNAJC22 (DnaJ heat shock protein family (Hsp40) member C22)
- DSG2 (desmoglein 2)
- DTX2 (deltex E3 ubiquitin ligase 2)
- EDEM3 (ER degradation enhancing alpha-mannosidase like protein 3)
- EFCAB11 (EF-hand calcium binding domain 11)
- EI24 (EI24 autophagy associated transmembrane protein)
- EIF1AX (eukaryotic translation initiation factor 1A X-linked)
- ELP4 (elongator acetyltransferase complex subunit 4)
- ENDOU (endonuclease, poly(U) specific)
- ENPP1 (ectonucleotide pyrophosphatase/phosphodiesterase 1)
- EPAS1 (endothelial PAS domain protein 1)
- EPHA3 (EPH receptor A3)
- FBN1 (fibrillin 1)
- FOSL1 (FOS like 1, AP-1 transcription factor subunit)
- FRS2 (fibroblast growth factor receptor substrate 2)
- GABRA6 (gamma-aminobutyric acid type A receptor subunit alpha6)
- GCLC (glutamate-cysteine ligase catalytic subunit)
- GHR (growth hormone receptor)
- HLA-DRA (major histocompatibility complex, class II, DR alpha)
- HLTF (helicase like transcription factor)
- HSPG2 (heparan sulfate proteoglycan 2)
- HTR3A (5-hydroxytryptamine receptor 3A)
- HTR5A (5-hydroxytryptamine receptor 5A)
- HUS1 (HUS1 checkpoint clamp component)
- IFNGR1 (interferon gamma receptor 1)
- IGFBP1 (insulin like growth factor binding protein 1)
- IL17RC (interleukin 17 receptor C)
- INHBE (inhibin subunit beta E)
- ITGB5 (integrin subunit beta 5)
- KAZALD1 (Kazal type serine peptidase inhibitor domain 1)
- KCNJ12 (potassium inwardly rectifying channel subfamily J member 12)
- KCNMA1 (potassium calcium-activated channel subfamily M alpha 1)
- KERA (keratocan)
- KIF18B (kinesin family member 18B)
- LHFPL6 (LHFPL tetraspan subfamily member 6)
- LINC03124 (long independently transcribed non-coding RNA 3124)
- LTA (lymphotoxin alpha)
- MAP3K7 (mitogen-activated protein kinase kinase kinase 7)
- MEAK7 (MTOR associated protein MEAK7)
- MIA2 (MIA SH3 domain ER export factor 2)
- MRM1 (mitochondrial rRNA methyltransferase 1)
- MYLK (myosin light chain kinase)
- NABP1 (nucleic acid binding protein 1)
- NAXD (NAD(P)HX dehydratase)
- NFIB (nuclear factor I B)
- NOSIP (nitric oxide synthase interacting protein)
- NOTCH1 (notch receptor 1)
- NPAS1 (neuronal PAS domain protein 1)
- NQO2 (N-ribosyldihydronicotinamide:quinone dehydrogenase 2)
- NR0B1 (nuclear receptor subfamily 0 group B member 1)
- NR0B2 (nuclear receptor subfamily 0 group B member 2)
- NXT1 (nuclear transport factor 2 like export factor 1)
- ODR4 (odr-4 GPCR localization factor homolog)
- P4HA2 (prolyl 4-hydroxylase subunit alpha 2)
- P4HTM (prolyl 4-hydroxylase, transmembrane)
- PATJ (PATJ crumbs cell polarity complex component)
- PCMT1 (protein-L-isoaspartate (D-aspartate) O-methyltransferase)
- POU3F2 (POU class 3 homeobox 2)
- PPFIBP1 (PPFIB scaffold protein 1)
- PPIG (peptidylprolyl isomerase G)
- PPP1R14B (protein phosphatase 1 regulatory inhibitor subunit 14B)
- PRCP (prolylcarboxypeptidase)
- PREPL (prolyl endopeptidase like)
- PTPRF (protein tyrosine phosphatase receptor type F)
- SHTN1 (shootin 1)
- TADA3 (transcriptional adaptor 3)
- TAF4 (TATA-box binding protein associated factor 4)
- TBC1D1 (TBC1 domain family member 1)
- TBC1D9B (TBC1 domain family member 9B)
- TCP10L3 (t-complex 10 like 3 (pseudogene))
- TCP11L1 (t-complex 11 like 1)
- TJP1 (tight junction protein 1)
- TLL2 (tolloid like 2)
- TMEM230 (transmembrane protein 230)
- TRAPPC11 (trafficking protein particle complex subunit 11)
- TRIM13 (tripartite motif containing 13)
- TUBB6 (tubulin beta 6 class V)
- UBE2C (ubiquitin conjugating enzyme E2 C)
- UBQLN2 (ubiquilin 2)
- XK (X-linked Kx blood group antigen, Kell and VPS13A binding protein)
- ZNF287 (zinc finger protein 287)
- ZNF329 (zinc finger protein 329)
- ZNF586 (zinc finger protein 586)

Down-regulated or lower (73):
ABCC6, ACTL6B, ACTN4, ACTR2, ADCY2, ADGRE3, ADM, ANK2, AP3D1, ARFRP1, ARHGAP25, ARNT2, ATP6V1D, BAHCC1, BBS4, BECN1, BLK, BRAP, BRD4, C6orf62, CACNA1I, CAPN1, CAPZB, CASP3, CD58,
CD6, CDK5RAP3, CDX1, CEP135, CFLAR, CGREF1, CHD3, CORT, CRB1, CRY2, CRYGB, CRYGC, CYP1A1, DMAC2L, DSP, EHD1, EIF3M, FGA, FPGS, GABRR2, GAPDH, GATA3, GHITM, GJA5, GMIP,
GNG11, GNPDA1, GPAA1, GRB7, GUF1, HHLA1, IARS2, IFNA14, IFNA2, JMJD6, LPGAT1, MAPKAPK2, MTCL1, NCK2, NPR2, NUS1P3, PGM1, PRR15L, PTPRK, RECK, TATDN2, TMED10, UBE3C

Gene list: CPC006 NCIH596 6H-bi 2536-10.0
